CPC007 HT29 24H-ncgc00012272-02-10.0
Homo sapiens, Enrichr library LINCS L1000 Chem Pert

Set type: genes differentially expressed after treatment with a drug or compound
Resource: https://clue.io/

Up-regulated or higher (32):
- ACO2 (aconitase 2)
- AGL (amylo-alpha-1,6-glucosidase and 4-alpha-glucanotransferase)
- ALDH4A1 (aldehyde dehydrogenase 4 family member A1)
- ANXA11 (annexin A11)
- AURKA (aurora kinase A)
- BCKDK (branched chain keto acid dehydrogenase kinase)
- BCL10 (BCL10 immune signaling adaptor)
- BNIP3L (BCL2 interacting protein 3 like)
- CASP1 (caspase 1)
- CDT1 (chromatin licensing and DNA replication factor 1)
- CEP104 (centrosomal protein 104)
- EHD1 (EH domain containing 1)
- EIF3G (eukaryotic translation initiation factor 3 subunit G)
- EMC7 (ER membrane protein complex subunit 7)
- G6PC2 (glucose-6-phosphatase catalytic subunit 2)
- HMBS (hydroxymethylbilane synthase)
- HNF4A (hepatocyte nuclear factor 4 alpha)
- HTR3A (5-hydroxytryptamine receptor 3A)
- IGHM (immunoglobulin heavy constant mu)
- IKBKE (inhibitor of nuclear factor kappa B kinase subunit epsilon)
- INPP5B (inositol polyphosphate-5-phosphatase B)
- KAZALD1 (Kazal type serine peptidase inhibitor domain 1)
- KIAA0509
- LINC01565 (long independently transcribed non-coding RNA 1565)
- LYRM1 (LYR motif containing 1)
- MFNG (MFNG O-fucosylpeptide 3-beta-N-acetylglucosaminyltransferase)
- NUDT7 (nudix hydrolase 7)
- PRDM16 (PR/SET domain 16)
- PREPL (prolyl endopeptidase like)
- RAB11B (RAB11B, member RAS oncogene family)
- TAF1D (TATA-box binding protein associated factor, RNA polymerase I subunit D)
- TCF3 (transcription factor 3)

Down-regulated or lower (44):
- AASS (aminoadipate-semialdehyde synthase)
- ADCY9 (adenylate cyclase 9)
- ANKRA2 (ankyrin repeat family A member 2)
- AP1M2 (adaptor related protein complex 1 subunit mu 2)
- ARHGAP26 (Rho GTPase activating protein 26)
- ARHGEF2 (Rho/Rac guanine nucleotide exchange factor 2)
- ARL3 (ARF like GTPase 3)
- ASAH1 (N-acylsphingosine amidohydrolase 1)
- ATOX1 (antioxidant 1 copper chaperone)
- ATP6V0E1 (ATPase H+ transporting V0 subunit e1)
- B3GALT2 (beta-1,3-galactosyltransferase 2)
- BRCA1 (BRCA1 DNA repair associated)
- BTN2A1 (butyrophilin subfamily 2 member A1)
- C6orf62 (chromosome 6 open reading frame 62)
- CCDC144A (coiled-coil domain containing 144A)
- CEP135 (centrosomal protein 135)
- CHRNG (cholinergic receptor nicotinic gamma subunit)
- CLCN6 (Cl-/H+ antiporter 6)
- CLEC16A (C-type lectin domain containing 16A)
- CLPP (caseinolytic mitochondrial matrix peptidase proteolytic subunit)
- CREBL2 (cAMP responsive element binding protein like 2)
- DTNA (dystrobrevin alpha)
- DUSP7 (dual specificity phosphatase 7)
- ENPP1 (ectonucleotide pyrophosphatase/phosphodiesterase 1)
- EPHB1 (EPH receptor B1)
- FERMT2 (FERM domain containing kindlin 2)
- FN1 (fibronectin 1)
- FZD1 (frizzled class receptor 1)
- GAP43 (growth associated protein 43)
- GFAP (glial fibrillary acidic protein)
- GNL3L (G protein nucleolar 3 like)
- GPR65 (G protein-coupled receptor 65)
- HAVCR1 (hepatitis A virus cellular receptor 1)
- HHLA1 (HHLA1 neighbor of OC90)
- IGHM (immunoglobulin heavy constant mu)
- LOC100507009
- NTRK2 (neurotrophic receptor tyrosine kinase 2)
- POLD4 (DNA polymerase delta 4, accessory subunit)
- POLG2 (DNA polymerase gamma 2, accessory subunit)
- RPAP1 (RNA polymerase II associated protein 1)
- SPDL1 (spindle apparatus coiled-coil protein 1)
- WASHC3 (WASH complex subunit 3)
- ZKSCAN5 (zinc finger with KRAB and SCAN domains 5)
- ZNF10 (zinc finger protein 10)
